Gene list: CPC015 A549 24H-prednicarbate-10.0
Species: Homo sapiens
Database: Enrichr library LINCS L1000 Chem Pert
Set type: genes differentially expressed after treatment with a drug or compound
Resource: https://clue.io/

Up-regulated or higher (87):
- ABCF2 (ATP binding cassette subfamily F member 2)
- ADH5 (alcohol dehydrogenase 5 (class III), chi polypeptide)
- AGO2 (argonaute RISC catalytic component 2)
- ALDH3B1 (aldehyde dehydrogenase 3 family member B1)
- ALDOB (aldolase, fructose-bisphosphate B)
- APOBEC3A (apolipoprotein B mRNA editing enzyme catalytic subunit 3A)
- APOE (apolipoprotein E)
- ARHGAP19 (Rho GTPase activating protein 19)
- ARHGAP22 (Rho GTPase activating protein 22)
- ARID5B (AT-rich interaction domain 5B)
- ARPC4 (actin related protein 2/3 complex subunit 4)
- ASB4 (ankyrin repeat and SOCS box containing 4)
- ASPN (asporin)
- ATF5 (activating transcription factor 5)
- ATP6V0A1 (ATPase H+ transporting V0 subunit a1)
- ATP6V0C (ATPase H+ transporting V0 subunit c)
- ATP6V0E1 (ATPase H+ transporting V0 subunit e1)
- AURKA (aurora kinase A)
- BCL6 (BCL6 transcription repressor)
- BLOC1S1 (biogenesis of lysosomal organelles complex 1 subunit 1)
- BMP7 (bone morphogenetic protein 7)
- BTBD2 (BTB domain containing 2)
- C5 (complement C5)
- CCDC144A (coiled-coil domain containing 144A)
- CCKBR (cholecystokinin B receptor)
- CENPN (centromere protein N)
- COL4A1 (collagen type IV alpha 1 chain)
- CTRB2 (chymotrypsinogen B2)
- CYP1A2 (cytochrome P450 family 1 subfamily A member 2)
- DBP (D-box binding PAR bZIP transcription factor)
- DGCR6L (DiGeorge syndrome critical region gene 6 like)
- DLGAP2 (DLG associated protein 2)
- DPF2 (double PHD fingers 2)
- DUSP14 (dual specificity phosphatase 14)
- DUSP7 (dual specificity phosphatase 7)
- EPS8 (EGFR pathway substrate 8, signaling adaptor)
- ERAP1 (endoplasmic reticulum aminopeptidase 1)
- FAM234B (family with sequence similarity 234 member B)
- FPGS (folylpolyglutamate synthase)
- GNL3L (G protein nucleolar 3 like)
- GNRHR (gonadotropin releasing hormone receptor)
- GTF2H2B (general transcription factor IIH subunit 2B (pseudogene))
- HEMK1 (HemK methyltransferase 1, mitochondrial release factors N(5)-glutamine)
- HESX1 (HESX homeobox 1)
- IL15 (interleukin 15)
- IL16 (interleukin 16)
- IL1R2 (interleukin 1 receptor type 2)
- INO80B (INO80 complex subunit B)
- IQGAP1 (IQ motif containing GTPase activating protein 1)
- ITGB3 (integrin subunit beta 3)
- KARS1 (lysyl-tRNA synthetase 1)
- KCNK7 (potassium two pore domain channel subfamily K member 7)
- KRT84 (keratin 84)
- LGI1 (leucine rich glioma inactivated 1)
- LHCGR (luteinizing hormone/choriogonadotropin receptor)
- LMO4 (LIM domain only 4)
- MACF1 (microtubule actin crosslinking factor 1)
- MARCKS (myristoylated alanine rich protein kinase C substrate)
- MDN1 (midasin AAA ATPase 1)
- NOX1 (NADPH oxidase 1)
- NPBWR2 (neuropeptides B and W receptor 2)
- NR2F6 (nuclear receptor subfamily 2 group F member 6)
- NRF1 (nuclear respiratory factor 1)
- NUP214 (nucleoporin 214)
- OGT (O-linked N-acetylglucosamine (GlcNAc) transferase)
- OSBPL7 (oxysterol binding protein like 7)
- PAGR1 (PAXIP1 associated glutamate rich protein 1)
- PGGT1B (protein geranylgeranyltransferase type I subunit beta)
- PLS1 (plastin 1)
- PMP22 (peripheral myelin protein 22)
- PMPCA (peptidase, mitochondrial processing subunit alpha)
- PNLIPRP2 (pancreatic lipase related protein 2 (gene/pseudogene))
- PPP1R7 (protein phosphatase 1 regulatory subunit 7)
- RAB11FIP2 (RAB11 family interacting protein 2)
- RARB (retinoic acid receptor beta)
- REEP4 (receptor accessory protein 4)
- SEC63 (SEC63 protein translocation regulator)
- SLC11A2 (solute carrier family 11 member 2)
- SPICE1 (spindle and centriole associated protein 1)
- ST3GAL6 (ST3 beta-galactoside alpha-2,3-sialyltransferase 6)
- TLK2 (tousled like kinase 2)
- TM4SF1 (transmembrane 4 L six family member 1)
- TMEM255A (transmembrane protein 255A)
- TRIM13 (tripartite motif containing 13)
- UCP3 (uncoupling protein 3)
- ZNF365 (zinc finger protein 365)
- ZNF451 (zinc finger protein 451)

Down-regulated or lower (77):
CLN3 ARL2BP DDR1 API5 GP2 NR3C1 AKT1 CMAS MAPKAPK5 NALF2 DNAJC4 CHD8 CDKN2D APMAP DAXX DCAF6 CARMIL1 OXCT1 WDR26 BCL6 CIB2 CLINT1 CIAO3 PMAIP1 GAPDH
PTPRJ EAF2 TMT1A ACOT13 IL1B DUSP3 HOXB8 CEND1 TGFBR2 COL11A2 EYA2 SLC26A1 CRIPT ADK ATF1 TIMELESS AGK GRK6 MFNG ALX3 AGPAT4 KCNA2 ADAP2 CTTN DPT
ITGB3BP OPRM1 SLC4A5 B3GALT1 ERLIN1 NR4A3 CDK10 HMOX1 EPB41L1 GFAP CASP3 DBI H3C11 CDC25B PROS1 CDKL5 ABCF3 ABCA6 BTD CACNA1I PLXNA1 LAMB4 CALU ATP2C1 SSTR3
NPC1 CD86
